SARS-CoV MA15_Day7-PFU-10^4_None_GSE33266
Homo sapiens, Harmonizome dataset GEO Signatures of Differentially Expressed Genes for Viral Infections

Study: GSE33266
Link: http://www.ncbi.nlm.nih.gov/geo/query/acc.cgi?acc=GSE33266
Set type: virus perturbation
Association: gene-virus associations by differential expression of gene following viral infection
Measurement: gene expression by microarray

Increased expression (300):
SCGB1A1, UGT1A6, GINS4, EAPP, PUS7L, DNAH2, HOXA9, PTPA, FHIP1A, ODF4, XTBD1, H2AC6, ZNF181, LRRTM4, GARIN6, FGD4, CIB4, POLR3C, LOC728147, NCAM2, ATP11B, CYP4F3, GLB1L2, SMNDC1, CRKL,
TRIM23, ZKSCAN4, PAX1, KCTD19, SSPN, SVEP1, TRIM16L, HSPE1, PLA2G2D, PACC1, AP1M1, PSKH1, MBTPS1, MRPS26, SHISA3, LIN37, ESPL1, TCTN3, SAMD15, LOC284561, ADPRHL1, TRIB1, ROPN1, H2AC20, CUTC,
CARMIL1, ZNF225, COL14A1, BMPR1B, OLFM2, SNHG1, ZNF660, REEP4, ST8SIA4, CHRNA9, GMIP, RFC5, GK, TOP2A, FBLN7, EIF2AK3, PPP1R17, LRRC17, ZBTB17, PLA2G12B, TSPAN13, FGB, GRHPR, LSP1, MYCBPAP,
DRC9, VEGFD, FSD2, NLRC3, KPNA7, FRMD4B, RANBP3, NBR1, AHNAK, LOC400794, SERPINH1, PAXIP1, OR6C65, RBM17, AGMO, ZNF431, OXLD1, PNISR, CCDC32, TSPY1, BLM, USF1, SMARCA1, COL5A2, AGMAT,
CENPM, RLIM, FLJ42627, SERPINB13, NCAPG2, GLIS3, ZNF250, CENPW, AXL, IQUB, SOX11, HIP1R, ACRBP, GADD45G, H2BC11, WDR35, MFGE8, H2AC16, CAVIN2, TAFA2, ADAM32, GRM2, DPCD, TMBIM6, OR51M1,
ZBED1, AVP, NDUFAF7, LPCAT4, ENPP2, PABPN1L, ZFP3, TOX3, DIAPH3, GDI2, C6orf47, SLC22A11, ABCC2, FLJ11292, DONSON, ARAP1, LY6G5C, FAM182B, RBM3, PCBP2, TOR3A, ZBTB24, ITPKB, CBX7, GIMAP7,
DIO1, KIF11, HSPA6, HAPLN3, RAB8A, MEGF9, CD63, AARS2, MAP3K6, ABCC3, PHLDA2, NRF1, NUDT9, CALD1, FAM78B, ZNF398, ABL1, PRCP, KRTAP3-3, CLEC12B, ATXN1, SMPD3, CXXC1, TSPYL5, GTSF1,
MOGS, COL6A2, CDR2, TFR2, FBXO48, ZDHHC15, ICOS, ADAM22, ZNF761, HIKESHI, YIPF6, CPNE2, PNMA2, STK35, TMEM185A, SART1, FKBP15, TEKT2, TLR1, TSGA10, RPS6KA6, TFDP1, LOC100130458, CNDP2, SCUBE3,
TAF1B, BOD1L2, RAB3GAP2, LRCH2, PPM1M, DNAJB4, BORA, LMLN, MYNN, RILPL2, ZNF274, RBM27, ZNF473CR, OR9G4, CNOT1, ARL6IP5, RAMP1, VPS35, RAB9B, POLR1B, SETD1B, RRP9, PRUNE2, KCNK7, CTNNA2,
MEF2C, EGR2, NOS1AP, PLOD2, FLT1, PPP2CB, TMEM216, DGAT1, LOC100507642, LOC100128398, ULK4, GTPBP3, VRK2, GIP, ORF1, COA5, CLPX, ELF4, SIK2, MUC20, CNPPD1, MKI67, RTTN, CCDC50, ABCC5,
PATL1, ADCY5, HVCN1, UGT2B10, GPNMB, CRHR2, PFKFB4, ILF3, SLC22A24, JPT1, ADGRA3, CNTLN, CHAF1A, C1orf210, GPD1, NADSYN1, ELOVL6, ZSWIM7, KLHL23, PDCD2L, ZCCHC18, FBXL12, AARS1, OR8H2, GALNT7,
RIIAD1, CCR9, SLC13A5, PRF1, ZNF835, SCGB3A1, SIN3A, CUL7, WFDC2, TEX22, JAKMIP1, GPATCH2L, NUDT5, LASP1, SYNRG, TRMT1, CDC42EP5, ALDH1L2, EFCAB11, KAT6A, AVIL, INSM1, SERP2, MICAL1, USP3

Decreased expression (300):
NUDT3, OR8J3, KIAA1549L, SLC2A6, FOXB1, DHX36, RHEBL1, TGFBR1, TMPRSS11B, SPATA9, ARPC2, DNAI4, RWDD1, NUP155, BMPER, F2RL3, GALR1, HOXD10, IL5RA, SNORD114-3, IL27RA, DET1, SNX16, ZNF180, DCUN1D3,
SUDS3, ATXN7L1, RASSF1, ASIC5, INMT, ADAMTS5, SUSD3, RCN3, SEC23A, VDR, THAP2, ESRRG, ASF1A, DYNLT1, UAP1, CCDC83, RBBP6, SNORD22, DENND6B, SGK1, CIMIP5, TBX18, GHDC, CD300LG, PCSK2,
JPH4, INPP1, GAGE1, TMEFF1, KRT71, CYBC1, DENND4C, KCTD13, PAX6, IQCF1, TESMIN, HES6, SRI, ADHFE1, CCDC85A, KRTAP9-3, TINAGL1, COPS3, PAX9, CGGBP1, C11orf68, NBEAL1, ACE, A1CF, SLC46A2,
PCMTD1, ZHX3, DCPS, SLC17A3, MBTPS2, GRM1, RPL26, ZNF446, MEIS3P1, LONRF1, GAL, PITPNB, EPS8, STXBP2, SLC25A14, YIF1B, CYP17A1, GABARAPL3, SPATA32, HOXC13, GAPVD1, LIAT1, GNA15, SLC5A2, P4HA1,
GPR39, ILK, PRRX2, DCAF6, IREB2, CARHSP1, CCDC43, NLK, GCK, DCBLD1, KCNJ3, TPCN1, SAXO1, GFRA4, BPIFA3, DNAH8, HORMAD1, RIPOR3, SCO2, MPHOSPH8, KLRG1, BOLA1, XDH, HRK, PRTFDC1,
PMPCA, PEX5L, RALA, CARF, PTPN11, CPA2, KRTAP11-1, ZNF738, AIP, EVI2A, ADAM33, FABP4, CDKL3, TFEB, SIRT3, CSNK1E, BTNL2, TBC1D24, DIP2C, RUNX1-IT1, CHST8, ATL2, SGK2, PECAM1, HECW2,
DAB2, CEP170, ACP7, KDM2B, GRM8, KCTD15, PSMD7, GLRA2, CHRNG, ATP6V1E1, PNPT1, PUM3, GNAL, SDF2L1, PGK1, MBNL2, ARHGEF9, PRDM11, LOC100130417, B3GALNT2, TBL2, PACSIN3, KIF13B, FPR3, SETD3,
AR, KRTAP17-1, FCGBP, DPPA4, ABHD16B, LDHC, POM121L1P, ASNSD1, UBXN7, TMBIM1, GIMAP2, ST18, CXCR5, FAIM2, MAP3K7, AASS, ANTXR2, SCNN1B, ATM, PANK4, TRUB2, AHCY, LYZL1, PLEKHB1, DLX3,
PLPP1, PCGF3, PALD1, TNFRSF10B, ANTKMT, KLHDC8A, ALDH1L1-AS2, HIGD1C, UTP14C, FAM221B, ZSCAN1, ACVR2A, IL5, SLC39A1, SETMAR, XPO6, ZNF408, PEX2, GLTPD2, SLC27A4, CDCA7, ZNF75D, SOS2, TSHB, SMG6,
ETF1, POLG, LIN9, MRPL39, C2orf66, SEPTIN7, USP13, SERF1A, CSTL1, SLC6A17, ABCD1, ATP2B2, UNC80, IRAK1BP1, MYLIP, RAB44, COXFA4, COMMD5, AFAP1-AS1, NEK11, LIG1, GRP, GALNT12, ZNF506, C1orf116,
ASXL2, MARVELD2, FMO2, HSPB3, SYTL2, SNCAIP, EMBP1, TRIM6, RPL10, CSMD1, TTI1, SAE1, DIMT1, MFHAS1, TXLNG, SCOC, RNASE3, LRRC8E, MAGEB5, RALGAPA1, QTRT1, PPL, BTD, UBE2L3, GARNL3,
UBR2, MRAS, MTARC2, RHOU, B4GALT3, DMXL1, KIN, CPSF6, TMEM208, IGFBP3, LCE4A, TCF20, IFNGR1, ADRB3, CDKN2B, KLK12, CMTM8, CTBP1, USP33, ACTN1, IL22, CYTH4, SF3A1, LPAR2, LIMS1
